SETD1A
Homo sapiens, Harmonizome dataset LINCS L1000 CMAP CRISPR Knockout Consensus Signatures

SET domain containing 1A. The protein encoded by this gene is a component of a histone methyltransferase (HMT) complex that produces mono-, di-, and trimethylated histone H3 at Lys4. The protein contains SET domains, a RNA recognition motif domain and is a member of the class V-like SAM-binding methyltransferase superfamily. [provided by RefSeq, Jan 2015] (NCBI Entrez Gene Database, 9739)

Link: https://ncbi.nlm.nih.gov/gene/9739
Set type: gene perturbation
Association: gene-gene associations by differential expression of gene A following perturbation of gene B
Measurement: gene expression by L1000 assay

Increased expression (250):
MAMLD1, PUF60, CXCL12, CA2, TM9SF3, SERPINA1, CLU, PDZK1, AZGP1, MT1X, PSIP1, ID4, GLDC, SCGB2A2, ANPEP, UGT2B28, CRYAB, EIF5A, GPER1, CDC20, KRT14, HMGCS2, NPY1R, GAS1, NEFH,
SCGB2A1, GRIA2, PCK1, CDH1, ADIRF, CHI3L1, JMJD6, MATN2, TPBG, ABCB1, SCGB1D2, PCCB, DPP4, CDH2, CX3CR1, SYNGR3, ARG1, MT1H, NID1, SLC38A1, BOP1, ADAMTS5, AGT, FAR2, BBOX1,
BHLHE41, BMP2, PITX3, ABAT, PCDH9, PRUNE2, GPAA1, PTPRN2, HBD, MT2A, ADGRG6, DOK5, AQP1, RAI2, ZNF91, PLK1, OXTR, TNC, GBA3, CHEK2, BEX1, MT1HL1, H2AX, NNMT, SPON1,
SCRIB, SEMA5A, CPSF1, GAL, SLC67A1, FCER1A, ALCAM, PON2, PYGB, BCAS1, TMEM176B, MT1F, KRT5, NRIP3, PDGFD, EEF1D, TRPS1, FBLN5, TECR, HACL2, LGALS4, SNCA, LTBP2, SLC6A8, CYC1,
F3, DDX21, TIMM22, UGT2A3, CELSR2, NES, ANKRD11, CDC25B, PHLDA2, FGF13, PBX3, GPRC5B, CGA, RET, C2CD5, CRP, KIF1A, EDNRB, TARP, ASNS, MT1E, ASRGL1, KRT23, CTSD, BGN,
RCAN2, EPS8L2, DHCR24, ARHGEF12, PXDN, SLC27A2, TRIM29, SPCS3, STK10, COL3A1, CDO1, ALDH8A1, SUPV3L1, CTNND1, MEG3, MT1G, ZZEF1, ACAA2, ZFP36L2, GRAMD1C, PDCD4, ARPC1B, TFF1, F12, PRRG1,
MYBL1, STMN2, CD81, FTH1, ABCG2, CCN2, TUBB2A, PFKFB3, PTN, SLC52A2, TAC1, DNAJA3, STC2, HSD17B2, PIK3C2B, VAMP1, DGAT1, CAPRIN2, TMEM45A, LETM1, GOLGA8H, BCAP31, AZU1, SIDT2, AKAP12,
USP7, SERPINA6, NDRG1, NTRK2, ESR1, ATG2A, TGFBR3, MAPT, RBM34, VCAM1, CYBA, NFASC, HSF1, RECK, AGTR1, TTC39A, PABPC4, KCNJ16, CALCA, SCGN, HPGD, TNIP1, DDX11, GPX3, FBXW12,
NEFM, CD177, FABP1, OBSL1, SLC7A5, PPP2R3A, HEY2, CFH, ADCY9, DNAJB14, SELENBP1, APOC1, RND3, SLCO4C1, CANT1, SELENOP, ACKR3, C8orf33, ABCA2, SLC75A1, PLP1, FBXO2, CYFIP1, CLN8, TMEM47,
ATP5F1D, PDZD8, HEATR1, ACADVL, VCL, PDXDC1, SLC26A3, AOC1, APMAP, HSPB8, IRAK1, TCN1, NCAM1, PTPRZ1, SCARA3, KANK1, NCOA2, CPNE1, PTBP1, SDC1, TUBB2B, FBL, JAG2, RNF128, SORBS1

Decreased expression (249):
GNAS ZDHHC6 DNMT3A TGM2 S100A2 MAGEA3 PALLD ALDH1A3 LIMCH1 MYCN DUSP10 BIK TGFBI BAG2 GPRC5A SPRR3 GALNT12 COL4A5 TNFSF4 ANXA3 CEACAM6 TM4SF1 MECOM PLAU CSRP3
AGR2 CD46 POLG2 CNN3 ACTA2 EPHB2 RAMP1 RBX1 EVI2A ENC1 MMD ASPN UPK1B MYB TACSTD2 IFT57 CITED2 TMC5 COL15A1 YEATS4 DYNLT1 ADO CNTN1 GTF2H5 ZBTB18
RAB25 SLC7A7 SNX11 LAMP3 SPTSSA MFAP4 LPXN TUBB6 MRPS16 KYNU TSC22D1 IGF2BP3 CALD1 CXCL8 DPYD SMYD2 PEA15 RHOB DNAJC12 PLEK2 SFRP1 ADRA2A CD48 KLHL23 TCF4
MMP11 NMU RIN2 CCL13 NFE2L3 TREM1 WIPF1 ABCG1 ADORA2B PRKCH F13A1 IDH1 CD55 CST1 CHN2 NUAK1 NDUFB6 CRISP3 S100A9 CAPRIN1 ATOX1 TGFBR2 ARHGEF3 CNOT4 CHST11
MAL TMEM230 CTSK LBH ACTL6A NDUFB5 NLRP2 SNAPC1 SSX1 RAD23B STK39 RGCC PPP4R3A PDGFC KRT13 SPRY1 ADGRF5 SMARCA1 NFE2 ARL6IP5 PDP1 TGFB2 PAEP MTX2 CD99
HOPX IKBKE SCEL CAPZB FABP4 MICAL2 DCK ARHGDIB COG5 OAS2 ERH ATXN1 IL18 NDUFB1 RIOX2 GEM IL1B COL4A2 ITPR1 CSTB CLTA NVL H2BC9 REG1A COL4A6
C1orf116 PIGP CPVL ALDH3A1 ID1 RPP38 F5 EHF RMI1 GALNT7 MNAT1 MMP12 TTC3 SESN1 ASF1A MGP CD86 SERPINB9 LGSN CHMP5 COQ8A NDUFB2 CLDND1 ELK3 HEBP2
GNA15 HMGCL DCBLD2 FXYD3 MPO DMBT1 CREM MEX3D PCNX4 HNMT AP1S1 IFI44 FGD6 FABP5 TBC1D2 RHCG FOXE1 REG3A NAGK MEIS1 RPS26 CD44 TRIB2 CASP10 CD83
MMP14 RAB9A SLC38A6 TMEM14B EFEMP1 ATP6V1G1 SLN GABRA5 SOBP MARCHF7 DNAJA1 CHN1 ST6GALNAC5 HOXA1 ST18 SRP9 ODC1 SLC39A9 TESC DNAAF2 CMAHP COL10A1 EPB41L4B EDEM3 PDPN
CYREN HCP5 DLG1 AKR1C3 RAB3GAP2 CST6 CEL LCN2 DKK1 AMIGO2 CD34 TESMIN TZMP1 HSPA8 HDGFL3 CXCL1 TSPAN6 BPIFA1 GTF2A2 SFRP4 AKAP11 OGFRL1 NDFIP1 COXFA4
